# G0S2

Organism: Homo sapiens
Source: CM4AI KOLF21J CRISPRi Gene Perturbation Atlas, Harmonizome

Up-regulated genes (249):
ADAM2, ADGRD1, ADGRE5, ADH6, AGXT2, ALG10B, AMER3, ANGPTL6, APLNR, ARMS2, ARRDC3, B4GALNT1, BBOF1, BCAS3, BHLHA9, BIRC3, BTC, C10orf88, C11orf96, C2orf80, C3AR1, C6orf163, CABP4, CADPS, CAMP,
CCDC121, CCL5, CD8B, CD8B2, CDK5RAP2, CENPM, CEP68, CFHR3, CHRM4, CLDN2, CLEC14A, CLEC9A, CNGB1, COL19A1, CORO2A, CPTP, CRHBP, CRYGA, CTBP1, DGAT2L6, DGCR6, DPAGT1, DRAM2, DUSP26, EBF3,
EBLN2, EDC4, EFCC1, EFS, EIF3L, ENPP6, ENTPD8, EPN3, EXTL1, F2, FADS6, FAIM2, FAM131C, FAM90A1, FGFBP1, FGL1, FOXP3, G6PC2, GAL3ST2, GAL3ST4, GDPD4, GGACT, GLB1L, GLT6D1, GMCL2,
GNMT, GOLGA6B, GOLGA6D, GPBAR1, GPR146, GYS2, H1-6, H3-5, HACD4, HEPN1, HNF1A, HSPA13, HSPA1L, ID1, IL17REL, IL18R1, IL27, IL34, INHBC, IPO11, ITIH2, ITPKA, KANSL1, KCNA1, KCNA3,
KCNE1, KCNJ2, KCNN4, KIF2A, KLHL33, KLRF2, LATS2, LEP, LHFPL7, LIMD1, LOC114841035, LPO, LRG1, LRIT3, LRRC40, LRRIQ4, LRRN4, LYG1, MAP3K20, MAT1A, MC5R, MCRS1, MEF2B, MILR1, MISP3,
MITF, MLEC, MLX, MROH5, MSS51, MYL5, NARS1, NECTIN4, NFAM1, NKAPL, NMI, NMUR2, NPPC, NSD2, NUDC, OAZ1, OLAH, OLIG1, OR10A2, OR2A25, OR2AG2, OR52P1, OR56A4, OR56B4, OR5P3,
OTOF, OVOL1, OXT, PADI1, PCDHGA12, PGR, PIERCE2, PIGF, PIP5KL1, PLAAT4, PLAGL2, PMCH, PNLDC1, PNPLA1, POLR2E, POTEF, PPIF, PPP1R13B, PRAM1, PRELP, PRSS56, PSD3, PSORS1C2, PTBP3, PWWP4,
RASGRF1, RBM20, RBP4, RBP5, RGS8, RNASE1, RNF217, ROM1, RP1, RPE65, RPUSD2, RS1, RSPH1, RTP1, S100A5, SCG2, SCNN1B, SEPTIN14, SERTM2, SGCD, SHE, SHPRH, SIM2, SLAMF1, SLC22A7,
SLC27A5, SLC2A4, SLC35D3, SLC44A2, SLC66A2, SMARCA4, SMN2, SP7, SPAM1, SPTBN5, SRD5A2, SRPK3, STARD6, STRN3, SYNGR2, TBC1D3I, TBPL2, TCEA3, TEAD2, TEKT5, TGM1, THOP1, TICAM1, TIGD3, TMEM106C,
TMPRSS11E, TMPRSS11F, TP53INP2, TRA2B, TRAF3IP3, TSEN15, TSGA13, TTC39C, UGT1A8, UXS1, VAV1, VMAC, VWF, WFDC6, WT1, XCR1, YWHAE, ZFP57, ZFP62, ZMYND10, ZNF441, ZNF541, ZNF804A, ZP2
